Gene list: BRD-K24515980_QL-XI-92_A549_24_h_10_um
Species: Homo sapiens
Database: Harmonizome dataset LINCS L1000 CMAP Signatures of Differentially Expressed Genes for Small Molecules
Set type: small molecule perturbation
Association: gene-small molecule associations by differential expression of gene following small molecule perturbation
Measurement: gene expression by L1000 assay

Increased expression (10):
1060P11.3, CBS, CD9, CDC50B, GPNMB, IGHD, INPP4B, KLF4, NIBAN1, SIK1

Decreased expression (3):
- S100P (S100 calcium binding protein P)
- TM4SF1 (transmembrane 4 L six family member 1)
- CXCL13 (C-X-C motif chemokine ligand 13)
